# Montelukast

Organism: Homo sapiens
Source: Harmonizome dataset DeepCoverMOA Drug Mechanisms of Action
Set type: drug perturbation
Association: gene-small molecule associations by differential expression of gene following small molecule perturbation
Measurement: protein expression by mass spectrometry

An aliphatic sulfide that has formula C35H36ClNO3S. (Chemical Entities of Biological Interest Ontology, CHEBI_50730)

High expression (100):
KMT2B, GREB1, DNAH6, DIXDC1, NPHP3, NECAB3, SPTA1, ARL4A, NR1D2, RWDD2B, ZNF175, B2M, KIF27, METTL22, POTEE, PCTP, CCDC91, THAP9, RBM48, CMPK2, ZWINT, ZBTB43, TNFAIP1, TMOD2, PLEKHB2,
ARHGAP44, CDCA4, ACOX3, XBP1, PIP, DENND3, CCDC158, BBS1, ANKRD54, TMEM179B, KCTD17, ARID3A, ANKRD39, F5, CHST7, ABCA12, ZSWIM9, PIEZO2, UVRAG, RCHY1, RAB40C, CCDC150, ANKRD36C, RNF145, ARL6IP6,
LYST, CLASP2, HBA1, KRIT1, F3, PFKFB1, KCTD20, RPP21, RNPEPL1, ATP6V1F, GSTO2, PRKRIP1, PCNX1, ZNF200, ADISSP, PIGX, SNRPD1, DENND5A, DNAH14, FBXO31, TBC1D14, MIGA2, CLTA, ARMC7, ARHGEF39,
NGFR, CENPH, SLF1, AMOT, CDPF1, KLHDC10, SEMA3B, CCDC170, RIOX1, MLPH, LRRC7, FAM120C, AEN, NOMO1, ZNF114, PET117, SEL1L3, TRIB3, SOX12, TMEM9, RARA, CAMKMT, PWWP2B, FMNL1, FRK

Low expression (100):
ZBTB12 CHRD TEP1 EIF4EBP2 METTL26 ABCC10 MYL11 RNF13 PPP1R13B ZNF417 KHK RASSF2 HEXD FGFBP1 ADIRF SLC2A13 CCDC82 LRRC58 SLC37A1 GDF15 NDUFB8 SNRPF DIABLO CLK4 LCP1
ADAM22 DCLRE1A GPRC5C NDFIP1 S100A2 TAF9B PRUNE2 GSTM5 ATP2A1 FCHO1 AOC1 SPATA7 KLF3 BTBD8 TFPI H2AC18 GPD1 ICAM1 ZNF525 PHC1 ELAPOR2 ZNF451 CREB3L2 CREBZF BLZF1
TMSB10 ALDH1L1 MEGF8 RAD51B ENDOG ZNF658 ANAPC11 SOX13 ZXDC USP20 ZNF564 PPCDC ADIPOR1 FANCF TFDP2 BHLHA15 SPOPL TMT1A LTBP1 ERMARD NFKBIE RGL3 PGGHG PLA2G12A SSH2
DCLRE1B TFAP2A SS18L1 PSMC1 PPP1R11 ARHGEF40 MAP4K4 ZFP37 GON7 CYP51A1 CELSR1 ATXN1L TOPORS MEAF6 CAND2 TUFT1 UBE2G2 HINT2 FBXL8 KLF13 ESAM BORCS6 GATC BLOC1S1 ABCC3

Link: https://pubchem.ncbi.nlm.nih.gov/compound/5281040
